Experiment: TFAP2C SIRNA HUMAN GSE15481 CREEDSID GENE 2893 DOWN
Species: Homo sapiens
Database: ChEA3 benchmark signatures
Content: genes that go down after a single transcription factor is knocked out, knocked down or overexpressed (GEO study)

Genes (263):
CENPW, RAPH1, LRRC58, CCND1, CDC42EP5, CCNA2, MYBL2, ASPM, RRM2, SHC4, ZNF367, SGK3, GMNN, NMD3, TPX2, BUB1B, KIF2C, FOXM1, PLEKHF2, NDC80, RACGAP1, S100A12, KIF18B, NCAPG, ASS1,
UBE2T, MTHFD1, DUT, SHCBP1, TFAP2C, CHEK1, CENPQ, SKA1, PSMB10, PTTG1, MCM2, TYMS, ALDH3B2, RHPN2, CA2, BAMBI, DCTPP1, UHRF1, NUP107, RPA3, MT1H, MRPS28, FREM2, ATAD2, SPAG5,
NEMP1, PSRC1, PROCR, BIRC5, CBR3, MELK, DTL, MCM3, SLC15A3, GEN1, PREX1, MT1F, CEP55, CENPA, CDKN3, MCM6, PLAAT4, CALML5, HMGB1, ELAPOR1, SLC6A14, SNRNP25, SHH, CENPU, RAD51AP1,
NHP2, HAUS1, SLC39A6, KIF4A, ISOC1, NUF2, APOD, RFC3, PRC1, S1PR3, AURKA, SLC10A4, EFHD1, HILPDA, RFC4, NRCAM, MCM7, CDC20, FBL, RFC5, DBF4, ELOVL7, RMND1, NUDT1, MKI67,
GSTO1, MCM4, RPA1, HMMR, LMNB1, CLIC3, CDC6, MND1, RAD54B, NEIL3, PKIB, KNTC1, TRIP13, PDZK1, DEPDC1B, RET, DARS2, HMGB2, MT1X, EGR3, KIF22, FBXO5, PIK3CB, MSMB, ALG8,
SQOR, PLK1, ADIRF, ITGB3BP, GPD2, CTSS, S100A7, MASTL, GLRX, GNPNAT1, SGO2, DHRS2, NET1, ALYREF, TTK, TOMM5, CCNE2, HJURP, KRT81, DDIAS, CKAP2L, SLC16A4, MCM5, DCXR, PRLR,
PLK4, SLC16A2, H1-0, STIL, PCNA, NCAPG2, NCAPH, MRPL16, ANXA9, CDCA2, ATP5MC1, OIP5, PTTG3P, KIF14, IFI44L, MX2, POLE2, MT2A, ATIC, TREX2, E2F8, MTERF3, ITPRID2, KIF11, DOK7,
CDK1, PRIM1, CENPM, HMGN3, LY6E, XAF1, DNA2, HSD17B11, PBK, TOP2A, KIF20A, APOL3, WDHD1, CIP2A, MCM10, SMC2, CENPF, ZWINT, KIF15, TK1, TENT5C, ANLN, KIF18A, NDUFA9, MSH2,
SMC4, ZWILCH, DEPDC1, DEGS1, VRK1, SLC22A5, CENPH, DKK1, TLR3, SPDL1, GGCT, NEK2, B3GALNT1, SPC25, CREB3L4, GGH, S100A9, FANCI, UBE2C, RFC2, CKS1B, ORC3, RUVBL1, UGDH, GTF2H2,
CDCA5, CMSS1, CDCA3, CENPE, GINS1, PDGFRL, EID1, MAD2L1, ASF1B, BRCA2, PRKAR2B, CCNB1, MT1HL1, CDCA8, NUSAP1, SACK1D, ISG20, RUMY4, FEN1, RMI2, RNASEH2A, CENPK, DLGAP5, BUB3, CELSR2,
SPIN4, TMEM97, TMPO, H2AZ2, VAV3, RRM1, ABCA12, FXYD3, SKA3, TROAP, SETP4, CDC7, CKMT1A
